DERL1
Homo sapiens, CM4AI KOLF21J CRISPRi Gene Perturbation Atlas, Harmonizome

Up-regulated genes (260):
A3GALT2, ABCC9, ACBD6, ACOT1, ACOT6, ADAM17, ADGRG1, AFAP1L1, AIPL1, AJM1, AKR7A3, AMIGO3, ANKRD34A, ANKRD62, ANXA11, APBB1IP, APOL4, ARF1, ARFIP2, ARHGAP19, ARL14EPL, ARMC7, ASIC3, AVP, AVPR2,
BCL2L15, BDNF, BHLHA15, BMP3, BSX, C1orf87, C1QL2, C2CD4B, C3orf22, C4orf17, C6orf118, C8orf74, C9orf152, CABP7, CAMK2B, CARD9, CCDC66, CCDC83, CCNI, CCNI2, CCR8, CD19, CD37, CD5, CDH5,
CDKN2B, CEBPB, CHEK1, CIMIP4, COQ8B, COX16, CPA2, CSAG1, CSKMT, CTSS, CYP3A43, CYP4B1, DALRD3, DEFB109B, DLK2, DLX4, DMP1, DNAH6, DOK2, DSG3, DSP, DVL3, EFHD1, EIF2A, ENHO,
ERMN, ERRFI1, ETV3L, FAM135A, FAM168B, FAM186A, FAM228A, FBXL8, FCMR, FFAR4, FGF21, FGF6, FITM1, FOSB, FOXC1, FOXP4, FRG2C, GAGE10, GALNT15, GALNTL5, GARIN1A, GARIN5B, GATA5, GCNT3, GCOM1,
GCSAM, GFAP, GNA15, GNAT3, GOLGA6B, GOLGA8K, GOLGA8M, GOLGA8R, GP2, GRAPL, GTF2H4, H2BC1, HASPIN, HBZ, HCK, HES4, HHIPL2, HHLA2, HK3, HMG20A, HMX1, HNF4A, HPD, HTD2, HTR3C,
HUS1B, ICAM1, IFNK, IL10RA, IL22RA1, IL2RB, IL37, INSM1, ITM2A, ITPRIPL2, IZUMO3, KCNJ1, KCNK17, KCNK3, KCNMA1, KHDC1L, KIF17, KLHL6, KLK2, KLK4, KRT15, KRTAP13-4, LAIR1, LCN9, LOC124906010,
LRIT3, LRRC72, LRRC73, LRTM3, LY6G6C, MAGEA12, MANEA, MCHR1, MFAP5, MICU2, MKRN3, MMP3, MPZL3, MRGPRX3, MS4A15, MTMR11, MTMR8, MUC16, MUC6, MYL3, NDRG1, NIPAL4, NLGN2, NLRP12, NLRP6,
NME9, NOX1, NPIPA7, NPR3, NT5DC4, OAS2, OR11A1, OR2AT4, OR3A3, OXGR1, PAK5, PATE3, PCP4, PHF14, PIWIL3, PJA1, PNOC, PNPLA1, PPCDC, PPEF2, PPP1R8, PPP4R4, PRUNE2, PSMC5, PTGER4,
PTH1R, PTX3, RBM42, RELA, RLN3, RPN2, RSPH6A, RXFP1, S100A1, S1PR1, SAMD11, SEC24B, SEL1L2, SELP, SERPINB5, SKOR2, SLC17A8, SLC18A1, SLC22A10, SLC26A9, SLC31A2, SLC33A1, SMIM22, SMIM24, SMU1,
SPINT3, STAG3, SYT15, TBC1D21, TCAF2, TCF15, TCP11, TEX13D, TEX53, TFCP2, TG, TM4SF4, TMEM132E, TMEM176A, TMPO, TMPRSS15, TMPRSS6, TNFRSF4, TNFRSF6B, TSPAN18, TSPAN32, TTR, UMOD, UMODL1, UNC13C,
UNC93A, WDR11, WDR26, WDR47, XAF1, ZBED6, ZNF121, ZNF254, ZNF628, ZNF835
